# Ebolavirus(ZEBOV)_7day_PBMCs_rNAPc2treated_21987740_GSE24943

Organism: Homo sapiens
Source: Harmonizome dataset GEO Signatures of Differentially Expressed Genes for Viral Infections
Set type: virus perturbation
Association: gene-virus associations by differential expression of gene following viral infection
Measurement: gene expression by microarray

Increased expression (300):
ANKRD53, LELP1, DNM1, HPCAL4, LOC285593, C20orf181, ODF4, TEX101, KRTAP19-6, CCL17, CRYBB1, YWHAG, GJA3, OR2AT4, EPS8L1, ZNF517, BMPR1A, CLCA1, GSTO2, DPT, TMEM270, MRPL20, RPS27A, DUSP9, APEX1,
KCNC4, KRTAP4-2, PIGY, EFNA5, PCDH11Y, OC90, IGSF9B, LOC400622, MAGEA5P, CNTD1, DENND3, MACIR, TUBGCP5, LOC285423, RBAK, SSX2, ADAMTS20, MORF4L1, ARHGAP17, DMRTC2, STAC, TM6SF2, GABARAPL3, FOXL1, OR7C2,
CPXM2, ADGRF3, ZNF443, XYLB, ADAMTS2, PPP2R2B, NPC1, HSPB1, ACY3, CAMK2N2, ADIG, APOBEC3F, RBMY1E, SELENOP, LOC158435, ZC3H6, LOC441179, MARCHF10, CASC2, PSMA4, OTOP1, FNDC1, MYF5, TPTE2, TXNDC15,
GNL1, KCNA2, USP2, NPY2R, MIR1-1HG, NPM2, IQCC, RSL1D1, RBM3, MS4A12, KCNIP4, SNRPF, OCLM, ST7, PHYHD1, ITSN1, KRTAP10-6, NR1H3, CCL13, SNRPA1, FEZF2, SH3GL2, COL9A1, TMPRSS6, OR2B6,
CATSPER3, CST9, OR2A4, LRRC39, ARL4A, VAMP1, FLNC, UNCX, SLC38A3, NAV3, CNIH3, SLC8A3, CYSLTR2, OAZ3, ADAM2, TMEM182, MRGPRX4, SYNPR, ZNF774, TRIM59, EGFR, DKK3, SLC22A3, SOD3, NFYA,
SERPINB7, ANKRD34C, BAAT, PF4, SPATA8, NDUFA8, OR51B4, KCMF1, SSBP1, PRKCG, RXFP3, LAX1, AMPH, SACK1C, TMBIM4, SNRPC, NETO2, PCDH17, IRX1, OR13C4, IGSF21, CNTNAP5, NRXN3, KRTDAP, BMP2K,
FLJ40194, SUMO2, MAPK10, SVBP, SLC9A7, CLEC4C, PYGO1, ACTR8, MIF4GD, TPRXL, ANXA13, SCEL, CDC50A, GLIPR1L1, ATP2A3, NXF2, SLITRK6, TRIP10, NHERF1, PPY2P, GOLM1, SPMIP6, ZNF81, GRAMD1B, TFF2,
HSP90AA1, KRTAP20-2, PPP5C, NAP1L3, OR10G3, TAX1BP3, CENPN, CHRNA9, BBOX1, MAGEB18, ALOXE3, RNF183, KIFC2, GPLD1, ELL3, ELFN2, WDR25, SLC26A8, UBE2E3, FILIP1L, GRM2, MGAT3, CCR8, ASB13, RWDD3,
GUCA2A, CDK2AP2, ST8SIA2, GAS7, PYDC1, PSMD6, ANXA7, KIF5B, CNIH4, THADA, EIF4G2, DTWD1, SOX11, RXFP1, IFNGR2, IMP3, DCLK1, DNAJB14, CD1E, PBLD, CPEB4, FGF2, FNBP1L, KIAA0586, TMEM160,
PPP1R2, NPM1, RNF181, SLFN13, POFUT2, CCDC62, SLC16A9, AQP9, GLRB, ART4, TRPM8, BCL2L2, TEX14, CNGA2, ZBTB7C-AS2, BST1, TMF1, EIF2AK1, ST3GAL6, TNS2, DUSP4, PTPRU, DNAJC6, CTSS, ITIH5,
CPEB1, DPY19L2P3, CMKLR2, STAM2, ZNF792, CABCOCO1, FRMD7, EIF4EBP1, CAP1, LALBA, GJD4, VAMP2, DLGAP3, AMIGO2, ZNF160, LOC200609, A1CF, EYA2, VPS36, MUSTN1, ADH1A, JAK2, DPYSL5, MYL7, HEATR3,
TTN, KNG1, GREM1, ANPEP, GIPC1, IHH, AIFM1, FLYWCH1, SLCO1B1, DNAH5, CLDN19, C1orf105, CDX1, HMX2, ZNF700, ZNF347, AZGP1, TRIM60, MRPS22, ZSCAN21, LRRC24, CATSPER1, SYT9, GRK3, RPS23

Decreased expression (300):
LOC401463, LOC147004, ANKRD33, SPATS1, SFMBT2, LOC284561, ASB14, TTTY7, CACNA1E, MC3R, KRTAP10-5, ZNF683, GNAO1-AS1, CNDP1, SAXO5, SNX22, SPMIP8, ATP1B4, LOC401913, RNASE10, SYT17, RIPPLY2, NRG2, SLC35F3, APOL5,
MOGAT2, GPR31, DNASE2B, DGKI, NT5C1B, PLCZ1, IL25, LOC284898, RPP38-DT, TPSAB1, GPM6A, ALPK3, FIGN, AFG1L, SHF, MAML2, TACR1, CALHM4, SSTR2, MED12L, LOC283861, GFPT1, PTPN20, ROPN1L, PDE6B,
SNTG2, PCGF3, TCERG1, CDCA2, LOC338694, LOC285692, CALML5, MMP16, TMEM151A, CLSTN1, OR51G2, KLK3, FAAP24, CRX, OR1E2, ASCL4, CHIA, LOXL2, OR5H1, CTDSPL, DCHS2, NMUR2, PCSK6, GHRHR, SPRR2G,
LAMA2, GNGT1, SPOCK3, SHCBP1, PDE2A, ARL11, A2ML1, ELAVL2, LRRN2, GNG4, SLCO6A1, FILIP1, PAPPA2, PPP4R1L, ZNF766, MEGF11, SLC34A2, DNAH9, OR11H6, AMD1, HSD17B14, WFDC8, WDR5, GDAP1, KCNQ1,
SPATA46, PILRB, CAPS, LYVE1, ALS2CL, CLDN18, PARK7, LRFN3, VAX2, ZNF804B, PRR5, LOC253573, SLC26A5, COL4A2, IFNA17, WFDC11, CEL, MYBPHL, RASSF6, NNAT, PPP1R1C, FGFR4, NEK5, PROKR2, KRTAP9-2,
PACRG, VPS28, PLXDC1, ZRANB3, WFDC9, RNPEPL1, WDR17, PENK, SOX2, DEFB124, CYP4F11, FOLR2, DNAI3, GSG1, MYH3, INHBC, SPRR2E, ZNHIT2, CNR1, TREML4, TNPO2, DHRS7B, SORBS1, APOL1, TM7SF2,
NCF4, KCNG1, PKD1L2, MPIG6B, LOC338963, CACNG6, TPPP2, IGFBP5, TBX5, IL24, KRTAP21-2, PCTP, KIRREL2, HCP5, TCF21, UBE2U, TMT1A, LOC283440, TUBA8, IL1RAP, MT1H, ACSM5, XAGE5, ADGRA3, SLC27A5,
CTAG1A, RTKN, OTUB2, SUSD5, ATG4A, IFITM3, ARID4A, GCNT2, PNKD, KLK10, LRRC32, SORCS3, SMCR8, FXYD3, EIF4B, INF2, TIGD5, LOC91548, SLC17A1, CUX1, FBXW8, C1orf216, PPM1F, TBPL2, ANKS1B,
FOXN4, MED28, NEUROD6, KRTAP10-7, HCN4, DEUP1, RBBP8, MYT1L, ZNRF4, ADM2, H3-4, ZNF365, SV2C, C1QTNF2, APCDD1, PALM, APOBEC1, OR7E91P, LRRC1, LRRC8B, DHX30, SEC14L4, LOC255654, VIPR2, PNLIPRP1,
RASD2, AQP2, SOX1, CASTOR3P, KCND3, ZNF768, FAIM2, NKD2, FUZ, PIWIL1, NFASC, RYR1, ATXN3L, PLK1, UBE2S, ZNF44, HACL1, FPGS, ZSCAN23, NAP1L2, TUBA3C, MS4A4A, NDOR1, RBMXL2, APRG1,
PAQR6, CLEC2L, WSCD2, PPFIA3, MET, CPLX4, H3C12, RASAL2, INSL6, H3C3, SPAM1, LOC253842, AQP7, HM13, CCN6, SLC14A2, GLT1D1, PRDM15, EFCAB6, NRIP2, HSD11B1, COL18A1, DGKA, JAG2, MLX,
NRSN2, LOC389332, C1QTNF8, BAMBI, FUT9, OR6C6, CNGA4, LRRFIP1, OVCH1, OSBPL3, ZNF354B, GH1, OR7E38P, ADAM7, LOC158960, GRIA4, KIF27, DUOX1, IGSF1, SCGB2A1, TMEM63B, H2AC15, PRTG, SOX10, DGCR7

Study: GSE24943
Link: http://www.ncbi.nlm.nih.gov/geo/query/acc.cgi?acc=GSE24943
